Gene set: BRD-K08619838_Tremorine dihydrochloride_MCF7_6.0_h_10.0_um
Species: Homo sapiens
Database: Harmonizome dataset LINCS L1000 CMAP Signatures of Differentially Expressed Genes for Small Molecules
Set type: small molecule perturbation
Association: gene-small molecule associations by differential expression of gene following small molecule perturbation
Measurement: gene expression by L1000 assay

Increased expression (53):
1060P11.3, ACLY, AGR2, ALDOB, ANO1, BMI1, CFI, DDAH1, ECI2, EFEMP1, ENPEP, F2RL1, FMO1, G0S2, GATM, GNAS, GSTM3, HDDC2, HOXC6, HP, HSDL2, IL1R2, IL6ST, LASP1, LRRC17,
LTF, MAN1C1, MARCKSL1, MDK, MGAM, NPR3, NRIP1, PAICS, PDZK1, PIP4K2B, PLAAT3, PLAT, PODXL, PROM1, PSMD10, PSPH, PTP4A1, RCAN1, RPA3, S100A7, SELL, SKP1, STAT5B, TBP, TFF1,
UBE2A, VCAN, YME1L1

Decreased expression (42):
- LUM (lumican)
- SFTPA2 (surfactant protein A2)
- TACC2 (transforming acidic coiled-coil containing protein 2)
- CD44 (CD44 molecule (IN blood group))
- PRELP (proline and arginine rich end leucine rich repeat protein)
- CITED2 (Cbp/p300 interacting transactivator with ED-rich tail 2)
- SLC35E1 (solute carrier family 35 member E1)
- TNFRSF21 (TNF receptor superfamily member 21)
- PAWR (pro-apoptotic WT1 regulator)
- TRIM2 (tripartite motif containing 2)
- FN1 (fibronectin 1)
- GUSBP3 (GUSB pseudogene 3)
- SEMA3C (semaphorin 3C)
- SLC24A3 (solute carrier family 24 member 3)
- GPNMB (glycoprotein nmb)
- PCSK1 (proprotein convertase subtilisin/kexin type 1)
- CYP4B1 (cytochrome P450 family 4 subfamily B member 1)
- HPGD (15-hydroxyprostaglandin dehydrogenase)
- IPO13 (importin 13)
- COG7 (component of oligomeric golgi complex 7)
- ADCY2 (adenylate cyclase 2)
- NPIPB3 (nuclear pore complex interacting protein family member B3)
- CTNND1 (catenin delta 1)
- EIF4A1 (eukaryotic translation initiation factor 4A1)
- IGL (immunoglobulin lambda locus)
- TES (testin LIM domain protein)
- FIS1 (fission, mitochondrial 1)
- FOS (Fos proto-oncogene, AP-1 transcription factor subunit)
- CSTA (cystatin A)
- RNF125 (ring finger protein 125)
- SYT1 (synaptotagmin 1)
- NDNF (neuron derived neurotrophic factor)
- NEFH (neurofilament heavy chain)
- CADM1 (cell adhesion molecule 1)
- FLRT2 (fibronectin leucine rich transmembrane protein 2)
- CD9 (CD9 molecule)
- TIMP3 (TIMP metallopeptidase inhibitor 3)
- EIF5B (eukaryotic translation initiation factor 5B)
- PMP22 (peripheral myelin protein 22)
- JAG1 (jagged canonical Notch ligand 1)
- FGFR2 (fibroblast growth factor receptor 2)
- ATM (ATM serine/threonine kinase)
